Set: GSE166315_2_v_0_docetaxel_mouse
Species: Mus musculus (genes given as human orthologs)
Database: Harmonizome dataset RummaGEO Drug Perturbation Signatures
Description: signaling mutant rescued integrin î²3 kockout pymt bo1 cells treated dmso rep [b3ko db3 strain background c57bl/6 murine breast cancer (luminal b like) {beta}3 knockout retroviral rescue deficient construct (îx94î²3) 24hr vs human integrin î²3 rescued kockout pymt bo1 cells treated dtx rep [b3ko hb3 strain background c57bl/6 murine breast cancer (luminal b like) {beta}3 knockout retroviral rescue functional (hî²3) 10nm docetaxel 24hr (RummaGEO, )
Study: GSE166315
Link: https://rummageo.com/term-search?q=GSE166315
Set type: drug perturbation
Association: gene-drug perturbation associations by differential expression of gene following drug perturbation
Measurement: gene expression by RNA-seq

Increased expression (546):
ABCB1, ABCB11, ABCC6, ACKR3, ACOX1, ACP3, ACTN1, ADAM12, ADAM19, ADAM8, ADD3, ADGRF4, ADRB2, AEN, AFF1, AHNAK, AIF1L, AK3, AK5, AKAP12, ALOXE3, AMIGO2, AMMECR1L, AMPD3, ANGEL1,
ANKRD1, ANKRD12, ANKRD29, ANKRD50, ANKRD6, ANKRD65, ANO3, ANXA3, APC, APLN, APOB, APP, AQP5, ARAP2, ARFGEF2, ARHGAP10, ARHGAP31, ARHGEF33, ARHGEF5, ATF3, ATG2A, ATG2B, ATG9B, ATXN7L1, AXL,
AZGP1, B3GNT3, BLNK, BPTF, BTG2, C15orf62, C1orf21, C1RL, C3AR1, CACHD1, CAPN2, CARD10, CASTOR2, CAVIN2, CCDC180, CCDC27, CCL2, CCN1, CCN4, CCNG1, CCNK, CCSER1, CD80, CD8A, CDA,
CDC42EP2, CDH2, CDKN1A, CELF2, CELF4, CELF5, CEP170B, CERS6, CFAP157, CFLAR, CGN, CGNL1, CHAC1, CHKA, CHRNB1, CIMAP1B, CIPC, CISH, CLDN1, CLDN12, CNN2, CNNM2, CNTNAP5, COA5, COBLL1,
CPEB1, CPEB2, CPEB4, CPLANE1, CPNE2, CPNE8, CPPED1, CRCT1, CREBL2, CREBRF, CRIM1, CRYBG1, CSF1, CSNK1G1, CTSW, CTXND1, CXADR, CXCL12, CYB561A3, CYLD, CYSTM1, DAG1, DAPP1, DCAF4, DCXR,
DDAH1, DDX21, DENND2C, DENND5B, DGLUCY, DIRAS2, DLK2, DMXL2, DNM3, DOCK4, DPYSL3, DST, DTNA, DTX4, DUSP16, DUSP3, DUSP7, EI24, ELF4, EML5, EPB41L2, EPB41L3, EPB41L4A, EPG5, EPHA2,
EPHA4, EPHX1, ERC2, ERCC5, ERFE, ERN1, ETS1, EVPL, EYA1, FAABTP, FABP5, FADS3, FAM13B, FAM180A, FAS, FAT1, FBLN2, FEZ2, FGD3, FGF22, FGF5, FGFBP1, FHDC1, FILIP1L, FLRT2,
FMN1, FNIP2, FOSL2, FOXF1, FOXF2, FOXO1, FOXO3, FRMD6, FTL, FXYD1, FYB2, GAB2, GADD45A, GCHFR, GDF7, GDNF, GJA1, GJB4, GNA15, GNE, GPR137B, GPR15, GPR87, GPRC5A, GRK5,
GXYLT2, HACD4, HAVCR2, HBEGF, HCFC1R1, HECTD2, HELZ2, HIPK1, HMOX1, HOATZ, HS1BP3, HS3ST6, HSP90AA1, HSPA9, HYAL1, IDS, IFIH1, IFRD1, IGSF11, IKBKG, IKZF2, IL24, IL7, INKA2, INTU,
IRS2, ITGA3, ITPR2, ITSN2, JADE1, JCAD, KANSL1, KCNE5, KCNQ5, KLF4, KLF5, KLF7, KLF9, KLHL26, KLK10, KLK8, KPNA4, LAMC2, LAMC3, LASP1, LAT2, LATS2, LGALS9, LGMN, LIF,
LOXL4, LPCAT2, LPIN3, LRP11, LRRC20, LRRC28, LRRC8D, LRRTM2, LTC4S, MAF, MAGI3, MAML2, MAN2B2, MAP3K20, MAP3K7, MAP4, MAP6, MAPKAPK3, MAPKBP1, MASP1, MCC, MDM2, MICAL2, MIDEAS, MINDY1,
MIP, MOSPD1, MPRIP, MRGPRE, MROH1, MSLN, MSN, MSRB3, MSX2, MTMR10, MXD4, MYO1C, MYO6, NABP1, NBEAL2, NCAM1, NCOA1, NDRG1, NECTIN4, NEDD4L, NEK5, NEXMIF, NFATC1, NFKB2, NHLH1,
NIPAL4, NLRC5, NOCT, NOL4, NOP14, NPC1L1, NPEPPS, NRDC, NRG1, NTN4, NUAK2, NUMB, NXN, ODAD2, ODC1, ORAI2, OTX1, OXR1, OXSR1, P3H2, PAK3, PALM3, PARD6B, PCDH17, PCDH18,
PCDH19, PCNX1, PDCD4, PDCD6IP, PDGFC, PDLIM1, PDLIM5, PEG10, PERP, PFKFB3, PGBD5, PGPEP1, PHLDB2, PIDD1, PIEZO1, PIK3CB, PIK3R3, PIK3R5, PKD1L1, PKP4, PLA2G4A, PLAAT3, PLB1, PLCH2, PLCL1,
PLCL2, PLCXD2, PLEKHA7, PLEKHO2, PLK2, PLXNA1, PMAIP1, PMEPA1, PMM1, PPM1E, PPM1L, PRDM6, PRICKLE1, PRKCI, PROCR, PRRG4, PRSS23, PRUNE2, PSCA, PSRC1, PTEN, PTGER3, PTGS2, PTK2B, PTP4A3,
PTPN14, PTPN22, PTPRK, PTPRQ, R3HCC1L, RAB11FIP1, RAB30, RALGPS1, RAPGEF2, RASSF5, RBM11, RBM43, RBMS2, REPS2, RESF1, RFLNB, RFX7, RGS12, RGS16, RHBDF2, RHOA, RHOB, RNASEL, RND1, RNF11,
RNF169, ROBO3, RPP25, RPRM, RRAS2, RSBN1, S100A3, SACK1H, SAMD12, SBNO2, SCEL, SCRN1, SDCBP2, SEC14L5, SEC24D, SEC62, SELP, SEMA3C, SEMA4F, SERPINB2, SERPINB5, SERPINE1, SESN2, SGMS1, SGSM2,
SH3BP4, SH3BP5, SH3D19, SH3PXD2A, SHANK2, SIDT2, SIPA1L1, SLC19A2, SLC25A48, SLC2A6, SLC38A7, SLC39A13, SLC39A6, SLC48A1, SLC5A8, SMPDL3B, SMTN, SMTNL1, SNAI2, SNX30, SOBP, SP8, SPATC1L, SPIRE1, SPNS2,
SPNS3, SRGAP1, SRGAP3, STARD13, STAU2, STON2, STX11, STYK1, SULF2, SUOX, SUSD6, SYDE1, SYT1, SYT13, SYT17, TAF4B, TAP1, TBC1D2, TBC1D8, TDRD7, TDRKH, TESPA1, TGFA, TGFBR2, THBS1,
THRB, TIGD4, TIGIT, TIMP2, TJP2, TLE4, TMCC3, TMED8, TMEFF2, TMEM102, TMEM131, TMEM131L, TMEM140, TMEM150A, TMEM40, TMEM72, TNFAIP3, TNPO2, TNS3, TOB1, TOM1, TP53INP1, TPD52, TRAF3, TRIM16,
TRIM2, TRPC1, TSHR, TSPAN12, TSPAN7, TTLL6, TUBA1A, TUBB3, TUBB4B, TUBB6, TUFT1, TULP4, UBXN2A, UGCG, UPF2, USP24, UTP14A, UTP20, VEGFD, VGLL3, VPS13C, VPS37B, VPS8, WASHC2C, WDR35,
WDR7, WNK1, WNT7A, WNT9A, WWC2, XDH, XPNPEP1, ZC3H11A, ZDHHC2, ZFAND2A, ZFPM2, ZFYVE1, ZHX2, ZMAT3, ZNF365, ZNF385A, ZNF410, ZNF462, ZNF750, ZNRF2, ZSWIM5

Decreased expression (587):
MAGED2, MRC2, TOR4A, TYK2, SKIC2, AIG1, PRDM16, KIF19, RASA4, MAPK11, COL4A6, IGSF8, CCNO, ACVR2B, GORAB, LTBP3, ADGRG6, CEMIP, ZNF786, TMEM250, CHRM3, CKAP4, FAAP100, NDRG4, MGST1,
ADSS1, CCDC85C, CHST2, NPTXR, FAM13A, NLRP10, HAUS4, IL1R1, CHST1, DUSP2, TIAM1, CEND1, GALNT15, TNFSF9, GOLGA7B, LIG1, CD248, MAP1A, LAD1, CENPM, CLU, JADE2, NEURL1B, UNC5B, PLEKHA5,
OCLN, RAMP1, TMED1, NMRAL1, TLE2, SLC20A2, OXCT1, SEMA3B, EGR1, POFUT4, CCAR2, IRX2, GLIS3, SYMPK, KRT15, PKMYT1, TNFRSF11B, GTPBP1, C1QTNF12, SEPTIN6, ENOX1, CTTN, TMCO4, BTBD2, BMP2,
RASSF8, SLC29A1, RBP1, EHD2, MID1IP1, CCDC136, SLC20A1, H2AC4, KRT13, MAP3K5, PLPP3, DENND6B, PRICKLE4, OSGEP, PCK2, HHAT, GAS2, PLD5, CSGALNACT1, RAB34, NUPR1, SMARCD3, NXPH3, ABHD16A, GRPR,
RGL1, KRT19, ACTR3B, THAP12, HIP1, WFDC13, NRN1, RHBDF1, TMEM200A, ADAMTS4, CYP26B1, GALNT18, SYDE2, LOXL3, ALCAM, DNA2, UNG, TK1, FEN1, GCNT4, SLC16A10, MEGF6, SAT2, HTR1B, UNK,
KCTD15, RGS14, LVRN, SGK1, ADGRL1, ANKLE1, MCM3, ARID5A, MTCH1, LSP1, SLBP, TRIM62, NEFM, HDAC6, SERTM2, RPS6KA1, BTBD1, SDHA, MARCHF4, CHST15, PRXL2A, CTSH, ABHD17C, PTPN6, EPN2,
TRIB2, MFSD12, LDLR, KNOP1, CD276, RIN2, TMCC2, SUMF2, RALGDS, GPRC5B, FBN1, UNC5A, CLSTN1, MEX3A, WNT7B, PDGFRB, TMEM164, COL18A1, RNF157, MYLIP, CAMK2N2, LMO4, PRRX2, IL33, PIH1D1,
ZNF629, LRIG1, STMN1, C20orf202, SORL1, NCAPD2, ADCK2, TM9SF1, SEMA7A, RGMB, KIF13B, LSM8, TMEM94, POFUT2, TMEM53, PECAM1, UBE2QL1, GMNN, FSD1, NFKBIZ, SIGIRR, TMEM201, DUSP5, PLCE1, CTSL,
PASK, CPLX2, ARNT2, OSBPL6, DMTF1, SARS2, HHIPL1, LRRC75B, TFPI, MFGE8, NAGA, CBX2, CANT1, RNF122, DCAF15, PWWP3A, AOPEP, CYTIP, PIWIL4, PADI2, FRS3, ZNF22, CYB561, MCM2, WDR6,
CLSPN, LFNG, CDX2, CDCA7L, RPA1, GPR137, ZNF503, MYO1B, COL6A3, SPATA18, XKR5, DISP2, TINF2, HES1, MAGED1, GFRA1, SLC9A2, PDLIM2, IL17RD, COTL1, ITGA8, FGFR1, RDM1, KHDRBS2, CHSY1,
MTSS2, TRIM66, TRAF5, ST6GAL1, RCN1, ATP1A1, SEMA3F, MAPK10, ARHGDIB, CREB3L2, ITGA6, PPP1R9B, CCDC149, MEF2C, FAM117A, TONSL, GALE, COL6A1, GRIA1, CDC14A, F13A1, NUP85, P3H4, PADI1, CALCRL,
HMGCR, WFDC3, FOSB, KSR1, SERPINF1, RHOJ, SYNGR1, MPST, RAPGEFL1, RASA1, PADI4, C4orf50, RCBTB2, H3C13, H1-5, TENM3, ADPGK, CDH19, CERK, NWD1, DDR1, SLC35B2, SLC22A15, MGAT3, SLC25A29,
UBTD1, NAGLU, JUN, MOGS, NRM, LRRC75A, GNB5, EGR3, DLG3, MARCKSL1, UACA, DUT, SLC22A23, SPRY2, SLC25A11, ANKH, BCL6B, HS3ST5, SRSF4, ADGRL3, LANCL3, MTHFD1L, DMTN, CDC6, SOX5,
SARDH, ADGRL2, SLC28A1, B4GALT2, RAP1GAP, ZNF76, CDC42EP4, CAVIN3, EDIL3, DIPK1B, PKD1, SEPTIN9, KCNJ12, TWIST2, ITPRID1, ZMYM3, NT5DC2, PLA2G7, TMEM117, CBX6, LGALS7, PIEZO2, EPB41L1, SLC2A1, MYG1,
CENPS, HR, BUB1B, SLC17A6, ADO, C16orf54, JOSD2, MMS22L, FNDC4, SLC15A3, BMP1, EPHB6, MIS18A, VASN, NTN1, STRN4, ACE, GLP1R, OSTN, NPR3, ETV4, PPME1, LGI2, SSPN, CAMK1,
GTF3C5, SHC1, CD320, FEZ1, ERMP1, NMNAT2, HERC3, ABCB9, TMEM132A, FMNL3, SEMA6A, LCMT1, RAB27B, GAS7, GGA2, SNN, PLAT, CHST3, DDX11, CD200, ADAMTS14, PIMREG, DLG4, PRKCB, LHX6,
DDOST, MBOAT7, WHRN, MGP, KLHL5, AEBP1, AHDC1, ADGRG1, PTK7, SDC4, THBS2, EFHD1, SEMA6D, SYNPO, GJD3, NOTCH1, FAM20C, BTBD17, TIMP3, ASIP, EGR2, PTPDC1, PLAUR, B4GALNT1, U2AF1L4,
NAP1L5, KRT18, ADRA1B, MESD, FZD1, NEFL, LAMC1, FOXL1, RNF5, BTC, SERPINE2, DRC5, GREB1, OLFM1, PPP3CC, SIX5, TGIF2, ELP3, ZBTB7C, ADCK5, CORO2A, SALL2, SCARA5, MXRA8, KCNN4,
PRICKLE2, DPYSL2, LBH, ABHD12, INHBB, ABCA2, UHRF1, ADAMTS7, NPTX1, TINAGL1, NACC2, PLXNA3, FUT7, TSC22D1, ADAMTS10, ID4, FGFRL1, ST8SIA4, SLC1A4, CA9, GPNMB, NRARP, PSD3, PAOX, SIPA1,
SHC2, CYTL1, FOXC2, SIPA1L2, CTNNBIP1, LIPT2, SERINC2, NPAS3, RGMA, QSOX2, PLOD3, GREM1, SPRY4, HECW2, JUP, STIMATE, LURAP1L, TSPAN4, NREP, SLC14A1, PTPN13, POU3F2, NUDT4, DMRTA1, ATF6B,
EMP2, PRDM1, PDZRN3, DOK1, CNTROB, JAG1, IRX1, HAUS5, ECHS1, EPHB4, C8orf58, AREG, CAPN5, PDE3B, PALD1, FBF1, DHRS13, PI4K2B, TSPAN14, ALDH1A3, HHIP, PTGS1, RTL1, FLT1, TGFB1,
LMAN2, MYO5B, PDE1B, NGEF, AMOT, B4GALNT4, HIRIP3, DAPK1, TP53I13, SH2B3, DAB2IP, AMELX, SYNJ2, GFRA2, PIK3R1, CADM4, CSAD, PGGHG, ST8SIA1, SLC25A10, DNM1, MMP10, CP, MXD3, AGRN,
AURKB, BAMBI, FOS, PODXL, SPRED3, CRTAP, THSD4, GGT7, KCTD12, POLD1, ABTB3, PMVK, KLHL2, FGF2, DNTTIP1, H3C1, TMEM156, PPL, PDXK, SEMA4C, TLX1, RTKN, POLD3, ADCY7, HTRA3,
GPR149, NR2F2, LIPG, PTPRN, TLE6, PAQR7, IRF8, RNF182, NCK2, LGR6, CASP3, NAB2
